Organism: Homo sapiens
Source: Enrichr library LINCS L1000 Chem Pert
Set type: genes differentially expressed after treatment with a drug or compound
Resource: https://clue.io/

Up-regulated or higher (149):
AASS ABCA5 ABCA6 ACSBG1 ADAM17 ADCYAP1 ADH5 AGRN AKR1B1 AKR1C1 ALG12 AMDHD2 ANGEL2 ANKRA2 AOX1 APBA1 APBB2 APEH APOE APPBP2 AQP1 AQP4 ARHGAP19 ARHGAP33 ARHGAP35
ARID1A ARIH1 ARL6IP1 ASMTL ATP5MJ ATP6V1E1 AURKA BBX BCL2L10 BCLAF1 BMP10 BTN2A2 C1QA C1QB C5 CACNA1I CACNG5 CAP2 CAST CAV2 CCDC59 CCKBR CCL25 CCR9 CD44
CEP85 CETN1 CFH CHD8 CHPF2 CLEC16A COL2A1 COPZ1 COPZ2 CTBP2 CTRB2 CYLD DCLK1 DICER1 DMWD DNAAF2 DSG2 DUSP5 EFCAB11 EN1 EPHX2 ERG ESR1 FAM149B1 FAM153A
FAM168B FNBP1 FOXC2 GALNS GAPDH GLP2R GOLGA2 GPC1 GRN GTF2E2 GYG2 HERC6 HNF4G HOMER2 HSP90B1 HUNK HUS1 IDH3B IER3 IFNA14 IFT81 IGF2R IGFALS IGHM IL27RA
ISOC1 ITGB3 JMJD7 JPT2 KCNJ12 KLHL21 KLHL27 KNL1 L1CAM LAMB4 LAP3 LBP LHFPL6 LOX MAB21L1 MAT2A MBNL1 MPIG6B MTHFD2 MTMR8 NPR2 NR0B1 NR0B2 NUDT21 OPRM1
OR10H2 PAGR1 PAX4 PLCB3 PMEPA1 PPAN PRPF18 PSG1 PTK2B PTPRF PWP1 REEP5 REG1CP SH3BP5 SLC26A1 TLCD3A TMT1A UBE2C UBQLN2 UTP14A WASHC3 ZNF287 ZNF586 ZNF91

Down-regulated or lower (91):
- LIPA (lipase A, lysosomal acid type)
- FMNL1 (formin like 1)
- EFCAB14 (EF-hand calcium binding domain 14)
- ACSF2 (acyl-CoA synthetase family member 2)
- DCAF11 (DDB1 and CUL4 associated factor 11)
- DEGS1 (delta 4-desaturase, sphingolipid 1)
- HAND2 (heart and neural crest derivatives expressed 2)
- GNPAT (glyceronephosphate O-acyltransferase)
- ATAT1 (alpha tubulin acetyltransferase 1)
- CACNA1I (calcium voltage-gated channel subunit alpha1 I)
- FAM114A2 (family with sequence similarity 114 member A2)
- FKBP4 (FKBP prolyl isomerase 4)
- USP14 (ubiquitin specific peptidase 14)
- ATIC (5-aminoimidazole-4-carboxamide ribonucleotide formyltransferase/IMP cyclohydrolase)
- PGRMC1 (progesterone receptor membrane component 1)
- ZNF451 (zinc finger protein 451)
- DENR (density regulated re-initiation and release factor)
- ABCA2 (ATP binding cassette subfamily A member 2)
- NRAS (NRAS proto-oncogene, GTPase)
- COPB2 (coat protein complex I subunit beta 2)
- DHRS2 (dehydrogenase/reductase 2)
- JADE2 (jade family PHD finger 2)
- POP4 (POP4 ribonuclease P/MRP subunit)
- CCDC33 (coiled-coil domain containing 33)
- FOLR3 (folate receptor gamma)
- OR10J1 (olfactory receptor family 10 subfamily J member 1)
- APOBEC1 (apolipoprotein B mRNA editing enzyme catalytic subunit 1)
- CD3G (CD3 gamma subunit of T-cell receptor complex)
- EVC (EvC ciliary complex subunit 1)
- CTSD (cathepsin D)
- CLINT1 (clathrin interactor 1)
- CTNND1 (catenin delta 1)
- ATP9A (ATPase phospholipid transporting 9A)
- ASMT (acetylserotonin O-methyltransferase)
- DAXX (death domain associated protein)
- EPO (erythropoietin)
- SESN1 (sestrin 1)
- AGK (acylglycerol kinase)
- COTL1 (coactosin like F-actin binding protein 1)
- CABIN1 (calcineurin binding protein 1)
- CORT (cortistatin)
- CARS1 (cysteinyl-tRNA synthetase 1)
- GABBR2 (gamma-aminobutyric acid type B receptor subunit 2)
- CHD3 (chromodomain helicase DNA binding protein 3)
- SPAG7 (sperm associated antigen 7)
- ARAP2 (ArfGAP with RhoGAP domain, ankyrin repeat and PH domain 2)
- BRD4 (bromodomain containing 4)
- PSMB10 (proteasome 20S subunit beta 10)
- NPAS2 (neuronal PAS domain protein 2)
- DMAC2L (distal membrane arm assembly component 2 like)
- GPD2 (glycerol-3-phosphate dehydrogenase 2)
- ESRRG (estrogen related receptor gamma)
- ATP2C1 (ATPase secretory pathway Ca2+ transporting 1)
- DNAH17 (dynein axonemal heavy chain 17)
- DBP (D-box binding PAR bZIP transcription factor)
- FXR1 (FMR1 autosomal homolog 1)
- SATB1 (SATB homeobox 1)
- DSP (desmoplakin)
- CD4 (CD4 molecule)
- EYA2 (EYA transcriptional coactivator and phosphatase 2)
- DCAF8 (DDB1 and CUL4 associated factor 8)
- FCGBP (Fc gamma binding protein)
- CYP3A43 (cytochrome P450 family 3 subfamily A member 43)
- ASF1B (anti-silencing function 1B histone chaperone)
- ERG28 (ergosterol biosynthesis 28 homolog)
- VAV3 (vav guanine nucleotide exchange factor 3)
- TCEA2 (transcription elongation factor A2)
- TMCO1 (transmembrane and coiled-coil domains 1)
- ALDOC (aldolase, fructose-bisphosphate C)
- STAT5B (signal transducer and activator of transcription 5B)
- HDAC3 (histone deacetylase 3)
- GTF2I (general transcription factor IIi)
- QKI (QKI, KH domain containing RNA binding)
- CCDC40 (coiled-coil domain 40 molecular ruler complex subunit)
- SYNE2 (spectrin repeat containing nuclear envelope protein 2)
- COIL (coilin)
- WIPF2 (WAS/WASL interacting protein family member 2)
- CNOT4 (CCR4-NOT transcription complex subunit 4)
- GINS2 (GINS complex subunit 2)
- DNAJA2 (DnaJ heat shock protein family (Hsp40) member A2)
- CACNA2D1 (calcium voltage-gated channel auxiliary subunit alpha2delta 1)
- DIAPH1 (diaphanous related formin 1)
- MNAT1 (MNAT1 component of CDK activating kinase)
- FCER2 (Fc epsilon receptor II)
- ELK4 (ETS transcription factor ELK4)
- FBRS (fibrosin)
- CASKIN2 (CASK interacting protein 2)
- MAP4K4 (mitogen-activated protein kinase kinase kinase kinase 4)
- ELAVL1 (ELAV like RNA binding protein 1)
- HLA-DPA1 (major histocompatibility complex, class II, DP alpha 1)
- AIF1 (allograft inflammatory factor 1)

Gene list: CPC017 MCF7 24H-piplartine-10.0
